Organism: Homo sapiens
Source: Enrichr library LINCS L1000 Chem Pert
Set type: genes differentially expressed after treatment with a drug or compound
Resource: https://clue.io/

Up-regulated or higher (81):
AAMDC, ABCC4, ABCG1, ABHD4, AKR1C1, AKR1C2, APOD, BCL6, BHLHE41, BTG1, CD55, CDKN1A, CLGN, CPM, CYP1B1, DNAJC6, DRAM1, DUSP10, DUSP4, ELOVL5, EMX2, EPHA3, ERBB3, ESR1, FADS1,
FAM171A1, FDFT1, GABARAPL1, GALNT7, GAS1, HDAC9, HMGCS1, HSD17B11, ICAM1, IDS, INPP1, IRS2, ISCU, LCN2, LRP10, MAFF, MAP1B, MAP7, ME1, MEIS1, MMP7, MTUS1, MYO6, NAMPT, NFKBIA,
NQO1, OPTN, PDZK1IP1, PEA15, PIR, PLPP2, PRKAR2B, QPCT, RAI2, RAP1GAP, RNF144A, SC5D, SERINC1, SLC30A1, SLC44A4, SLC7A11, SOD2, SPON1, SPRY1, SQSTM1, STOM, SULF1, TBC1D8, TGM2, TNIP1,
TRIM16, TXNRD1, UCHL1, UGDH, WT1, YPEL5

Down-regulated or lower (87):
ADI1, AMDHD2, AUTS2, BIRC5, BZW2, C14orf132, C4BPA, C5, CA12, CADM1, CAV1, CCNA2, CD24, CDC20, CDCA4, CDK1, CHEK2, CKS2, COL1A2, CPA3, CTSH, CXCL12, CXCL14, DLK1, DMD,
DSG3, EFEMP1, ELF5, ENPP2, EREG, FABP5, FOXG1, GALE, GGH, GINS1, GINS2, GPC3, GTSE1, GZMB, H2BC8, HMGA2, IFITM3, IGHM, IGL, IGLL3P, JCHAIN, KIF20A, KRT19, KRT5, LPCAT1,
LRRC17, LUM, LYZ, MAD2L1, MELK, MGP, NDN, NES, NRN1, PAICS, PDGFRA, PDIA4, PHLDA1, PLK1, POSTN, PPIB, PRDX2, PRDX4, PROS1, PSME2, PTTG1, RHOBTB3, SELENOP, SERPINA1, SFRP1,
SLC16A1, SMYD2, SOX4, SPARC, SPRR1B, STMN1, TMSB15A, TNC, TOP2A, TRIP13, UBE2C, ZWINT

Set: LJP007 HEPG2 24H-sutent-10
